Organism: Homo sapiens
Source: Enrichr library LINCS L1000 Chem Pert
Set type: genes differentially expressed after treatment with a drug or compound
Resource: https://clue.io/

Up-regulated or higher (94):
ADAMTS1, ALDOC, ANOS1, AREG, ARG2, ATF3, BRD2, BSG, C3, CCL20, CDH1, CEBPA, CHI3L1, CLEC2B, COL6A1, COL6A2, CPE, CTH, CTNNB1, DCN, DHCR24, DHCR7, DNAJB1, DSP, DUSP14,
FABP1, FN1, FOSB, GADD45A, GADD45B, GARRE1, GAS6, GLRX, GNAI2, GPX3, GSDMB, H1-2, H2AC6, H2BC21, H2BC5, HEXIM1, HLA-B, HSPA4L, HSPA6, ID2, IER5, IFI27, IFI6, IFITM1, ISG15,
JUN, JUND, KIF2C, MFAP5, MLF1, MSMO1, MT1E, MT1F, MT1G, MT1H, MT1M, MT1X, NMU, NR4A1, NR4A2, ORM1, PDLIM3, PI3, PLA2G2A, PLAU, PLK2, PMAIP1, PRAME, R3HDM4, RABAC1,
RGS1, RGS2, SAT1, SERPINA1, SERPINA3, SERPINF1, SFN, SIK1, SLC39A8, SQLE, STXBP1, THBS2, TIMP3, TIPARP, TM7SF2, TUBA1A, TUBB2A, VCL, VNN1

Down-regulated or lower (54):
AGR2, AKAP8, APOD, ATF1, AURKA, BASP1, CALB1, CTSC, CXCL5, DKK1, DUSP4, ENPP2, ERG, GABPB1, GATA2, HOXA10, ITPR1, JADE2, KAT6B, KEAP1, KRT7, LMO4, LTF, MDK, MYLK,
NRIP1, NUP85, PARP2, PATZ1, PIK3C2B, PLCB1, PRR15L, RBPMS, RPP38, RRS1, S100A12, S100A9, S100P, SNAP25, SUV39H1, SYNGR3, TACSTD2, TASOR2, TCERG1, TIMM9, TNS3, TP63, TRIB3, TSKU, TSPAN8,
UCK2, VAV3, VPREB3, ZEB2

Set: LJP006 MCF7 3H-XMD-1150-10
